Organism: Rattus norvegicus
Source: Enrichr library TG GATES 2020
Set type: genes differentially expressed in rat or human cells and tissues after a compound
Resource: https://toxico.nibiohn.go.jp/english/

Genes (101):
Abcc3, Ablim3, Acy3, Acyp2, Adipor2, Adra2b, Ak4, Aldh1a1, Aldh1b1, Apoa4, App, Atp2b2, Ca2, Caprin2, Ccnd1, Cd14, Cimap1b, Cldn25, Col1a1, Col5a2, Col6a3, Cotl1, Creld2, Cyp17a1, Dzip3,
Fgfr2, Foxa3, Gimap4, Glyatl2, Gsta3, Gucy1b1, H1f0, Hsd17b6, Hspa1a, Hycc2, Hyou1, Igfbp3, Il11ra1, Inhbe, Irs3, LOC100909739, LOC100910237, LOC134484068, Lox, Lurap1l, Mettl15, Mlf2, Mmp2, Mt2, Myc,
Nampt, Neu2, Nipal2, Nupr1, Olr59, Otub2, Paip1, Pdgfrb, Pdzph1, Phlda3, Popdc2, Prelp, Pspc1, Ptprf, Ptprj, R3hdm2, Rab30, Rmdn2, RT1-CE5, Rt1-ec2, Serpine2, Serpinh1, Sh3bgrl, Sh3gl3, Sigmar1,
Simc1, Slc17a4, Slc6a6, Slco1a4, Sox7, Sparcl1, Spin2b, Steap3, Tfpi, Thoc5, Tjp1, Tmem252, Tp53inp1, Tsc22d1, Tusc3, Ugt2a1, Ugt2b1, Ugt2b34, Ugt2b34l1, Vsig10, Vxn, Wfdc2, Zfp287, Zfp518b, Zfp68,
Zfp90

Set: 28d DZP
